Organism: Homo sapiens
Source: Enrichr library Sciplex Drug Perturbation Signatures 2025
Set type: genes differentially expressed after treatment with a drug or compound
Resource: https://jaspar.elixir.no/

Up-regulated or higher (499):
ABCC1, ABCC2, ABTB3, ACLY, ADAM17, ADGRG6, AFTPH, AGFG1, AGO2, AHCYL2, AHSA1, AKAP13, AKR1B10, AKR1C1, AKR1C2, AKR1C3, ALCAM, ALDH1A1, ALDH3A1, AMMECR1, ANAPC5, ANKH, ANKIB1, ANKRD11, ANXA1,
ANXA2, ANXA4, ANXA8L1, AOPEP, AP2A1, APIP, APPBP2, ARAP3, AREG, ARF3, ARHGAP18, ARHGAP24, ARHGAP42, ARID1A, ARIH2, ARMC8, ASCC3, ATAD2, ATG13, ATL2, ATL3, ATP1B1, B4GALT5, BABAM2, BCCIP,
BFAR, BLTP2, BMPR2, BPTF, BRCA2, BRD2, BSG, BTBD9, CADM2, CAMK2G, CAMSAP2, CARMIL1, CCDC34, CCNC, CCND3, CCNJL, CDIN1, CELF1, CELSR1, CEMIP2, CENPB, CENPE, CENPF, CENPP, CEP112,
CEP128, CEP152, CEP192, CES2, CFAP36, CFDP1, CKAP5, CLEC16A, CLIP1, CMIP, CNNM2, CNTLN, CORO1C, CPSF3, CRK, CRTC3, CSTF3, CSTPP1, CTCF, CTSD, CUX1, CYP24A1, DCAF7, DDR1, DDX42,
DDX56, DEAF1, DENND5B, DENR, DESI2, DIAPH3, DLG1, DLG5, DNHD1, DNMBP, DST, DYNC1LI2, ECHDC2, ECPAS, EIF2AK1, EIF4B, EIF5, EIF5B, ELF3, ENO1, EPS8, EREG, ETV4, EXO1, EXOC4,
EXT1, EYA3, FAM13A, FAM168A, FAM168B, FAM222B, FASTKD1, FAT1, FBXO17, FBXO21, FBXO22, FBXW8, FLYWCH1, FOXK1, FRMD3, FTO, FTSJ3, FUCA2, FZD9, GALK2, GALM, GALNT10, GAPDH, GAPVD1, GCLC,
GCLM, GDE1, GEN1, GIPC1, GIT2, GLG1, GLI2, GLS2, GNAQ, GNB5, GNPDA1, GNPTAB, GPBP1, GPC1, GPC6, GPR39, GPX2, GRB2, GRINA, GSE1, H1-10, H2AC6, H2AJ, HACD3, HEATR1,
HERC4, HFE, HIF1A, HIP1, HIPK2, HM13, HNRNPLL, HNRNPR, HPGD, HSP90B1, HUWE1, IBTK, ICMT, IFT54, INAVA, INPP5B, INTS6, INTS7, INTS8, INVS, JAK1, JMJD1C, KANSL1, KDM2A, KIF11,
KIF18B, KIF4A, KIF5B, KMT2A, KPNA4, KRCC1, KRT18, KRT8, KRT81, KTN1, LARP1, LASP1, LIMD1, LIN7A, LLGL2, LMNB2, LONP2, LPIN1, LRIF1, LRP6, LRP8, MAP3K13, MAPKBP1, MARCHF6, MARCKS,
MARK2, MBOAT7, MBTD1, MCM10, MCM4, MCM9, MCU, MED13, MED13L, MED29, MEGF8, MGAT5, MGST1, MIA2, MIB1, MINK1, MLLT10, MLLT6, MMAB, MON2, MORF4L2, MPG, MPRIP, MTG2, MTUS1,
MUSK, MVP, MYBBP1A, MYCBP2, MYDGF, MYL6, MYO1B, MYO5A, MYO9B, MYOF, N4BP2L2, NAB1, NAPB, NCEH1, NCOA3, NDUFB9, NDUFS5, NEDD4L, NFE2L2, NFIA, NIPA1, NIPBL, NLN, NOLC1, NOP58,
NOTCH3, NPM1, NR2C2, NR5A2, NRG2, NSD1, NSD2, NSRP1, NT5C, NT5C2, NTS, P3H4, PA2G4, PAFAH1B2, PARD6B, PARP4, PAWR, PCGF6, PCMT1, PDE3A, PDE4B, PDLIM5, PELP1, PFN1, PHC3,
PHF20, PHF21A, PI4KA, PIAS2, PITPNB, PITPNM2, PITRM1, PKM, PKN2, PLCD3, PLCE1, PLD3, PLEC, PLEKHA7, PNKP, POFUT1, POLA2, POLR2L, POTEF, PPHLN1, PPP2R5E, PPP4R2, PRKCA, PRKD2, PRKDC,
PROC, PRPF40A, PRPSAP2, PSMA1, PSMD11, PSMF1, PTGR1, PTMA, PTMS, PVR, QRICH1, QSER1, R3HDM1, R3HDM2, RAB3GAP1, RAB8A, RAD51B, RBM15, RBM25, RBM47, RDX, RFWD3, RFX3, RHOA, RNASE12,
RNF213, RNF43, RNFT2, RNPEP, ROCK2, RPL18, RPL28, RPL32, RPL38, RPLP1, RPS16, RPS3, RPS8, RRBP1, RRP12, RRP7A, RSPO3, RSRP1, SAMHD1, SBF2, SCAF11, SCAI, SCFD2, SCRN1, SEC23IP,
SEC24B, SEMA4B, SERINC3, SETBP1, SGSM2, SH3RF2, SLC19A1, SLC2A1, SLC31A1, SLC39A10, SLC45A4, SLC5A6, SLC7A11, SLC7A5, SLC7A7, SLC9A2, SLIT3, SMAD6, SMARCA1, SMURF1, SMYD3, SNRPA, SNX13, SNX6, SOCS4,
SOCS6, SON, SOS2, SP4, SPAST, SPATA17, SPIDR, SPINDOC, SPOP, SPRED1, SRBD1, SRGAP1, SRGAP2, STAT1, STK10, STK4, SUFU, SULF2, SWI5, SYCP2, SYNE2, SYNJ2, SYT1, TACC1, TAF15,
TBC1D4, TBC1D5, TCF7L2, TEAD1, TFF1, TGFBR3, TGOLN2, THOC1, THSD7A, TIMP1, TJP3, TLN1, TM9SF4, TMEM230, TMEM41A, TMEM44, TMEM87A, TMPO, TNFRSF10A, TOP2A, TPI1, TPR, TPX2, TRA2A, TRAPPC11,
TRIM28, TRIM37, TRIM44, TRMT1L, TULP4, TYW1, U2SURP, UBA1, UBAC2, UBASH3B, UBB, UBE2D3, UBE2G1, UBE2M, UBE2Z, UBR2, UBTF, UGDH, UHRF2, UIMC1, UNC13A, USP1, USP11, USP15, USP47,
UTY, VDAC2, VKORC1L1, VPS13B, VPS36, VRK1, VTI1A, WDR59, WWC1, WWTR1, XBP1, XPO4, XPR1, YEATS2, ZC3H3, ZDHHC5, ZFHX3, ZFHX4, ZMYND11, ZMYND8, ZNF146, ZNF235, ZNF251, ZNF782

Down-regulated or lower (500):
ASAP1, CALD1, ABCC4, RBMX, BICC1, SHMT1, NFX1, XPNPEP3, CLDN2, EML4, AGPS, DNMT3A, NTN4, AVPI1, DIP2C, FOXP1, NPAS2, ZDHHC21, CTNNA1, PSMD2, GSR, MLLT3, CDK19, GBE1, LAMA5,
KDM2B, HMGCS1, GALNT15, UBC, TM7SF3, TFPI, BIRC6, IMMP2L, ST8SIA4, PLCB4, DDX52, FBXL17, KYAT1, ELOF1, GGNBP2, LIMCH1, SDCCAG8, SESTD1, PPP3CA, INPP4B, ABHD2, FBXW7, CHCHD3, CACNA1D, STX1A,
MAN2A1, CCT2, RAP1GAP2, SMG1, KANK1, SMARCC2, TPT1, NRP2, MDM2, TMSB10, FLNB, FAM107B, TRIM33, UBE2H, MLH3, RPL30, TRAF3, PDIA6, ATP6V1D, BMPR1A, PHKB, FAM171A1, ARHGAP26, DROSHA, PTPN3,
LRMDA, RPTOR, CMBL, BTG1, KLF13, MLPH, NRP1, CAMK2D, MBOAT2, URI1, PHIP, RIN2, SYNCRIP, PRELID2, RPL6, EGFR, SRSF11, HSPD1, USP22, BAIAP2L1, WASL, CDC27, SSR1, RARB, PTPRM,
MAPK6, LRP10, POM121C, ERCC1, RICTOR, TTC17, CEBPZ, NT5DC1, HERC1, PSMA4, KIF13B, PSME4, TCF25, GPATCH8, SET, POLK, VCL, ANKRD27, PCDH9, KLHL5, IER3, RBMS1, AKT3, CP, TP63,
RACK1, VPS35L, ERC2, SMG6, APP, DNM1, CAMK1D, ZFC3H1, RPS6, HECW1, AMOTL1, FANCL, TNRC6B, FARP1, BCAS3, ACTR2, LONRF3, LYRM4, SPTBN1, MRPL13, TSC22D1, TXNDC12, UPF3B, RCC1L, XRCC5,
FANCA, POC1B, MLXIP, PPFIBP1, EIF3B, TXNRD1, PSD3, NUMB, SH3D19, ACER3, SH3RF1, ANKRD10, IL6ST, NDFIP1, FARP2, CPEB2, TBC1D16, FGD6, KDM4C, CRIM1, RSL24D1, EVA1C, CCNT1, STK24, USP32,
RPS17, GPRC5A, FGD4, RHBDD1, ZNF644, DGKH, ACACA, ATRX, SQSTM1, FN1, CABIN1, RNF149, EHBP1, NINL, ETNK1, PTER, AUTS2, UTRN, ARHGAP5, TNS3, AGAP1, C1RL, TJP1, ADAR, RNASEH1,
NRG1, ZBTB38, HDGFL3, TBK1, EZR, ASPH, ZBTB20, JPT1, DGLUCY, TARBP1, ARL15, RNF4, TFDP2, AKAP9, GART, TUBA1C, TAMM41, GOSR1, YWHAZ, GOLM1, RHPN2, FNDC3A, MMP7, ITGA6, ACTR3,
AGR2, PUS7, DPP8, RPRD2, FBXL5, OPHN1, CHN1, ABTB2, VGLL4, COP1, DTX2, RIOK3, CSGALNACT1, STK39, SCMH1, SLX4IP, ITPRID2, UBR4, ZMYM2, SIPA1L3, DNAJC5, SEC31A, WASHC4, GRAMD1A, ASXL1,
PPA2, CNKSR3, EPN2, BRIP1, AGPAT3, SND1, ACBD5, CHD9, PRKD1, ADD1, LCLAT1, CFH, CFLAR, IFT88, ZFAND6, RPL15, WAC, HNRNPUL1, MUC5B, TENT2, PRRC2B, ASH1L, ZNF331, TM4SF4, RARRES1,
EFNA5, FHIT, TRIP11, CUL3, CDYL, MTHFD1L, LIMS1, RARS1, ABHD3, FMNL2, PBX1, TM9SF3, HLCS, PAPPA, TAOK3, HEATR5A, PTK2, PRRC2C, CYSTM1, TMEM117, MACROD2, NCOR1, RAB1A, RGS20, RBFOX2,
SAE1, FOSL1, FTL, CD46, RPL8, EYA4, NR4A2, PACS1, MPHOSPH9, RRAS2, FGB, RPS5, LITAF, BRD7, TRPM7, USP36, RAVER2, PPARG, FRS2, GRID1, ANKS1A, SLC23A1, PLAUR, EIF3A, SLC35D2,
FNDC3B, LMNB1, FBXL2, FHIP2A, CNTN1, SH3PXD2A, GPCPD1, PLEKHH2, UBA2, PIAS1, MORF4L1, ZZEF1, SEC23A, TKT, ABCC3, P3H2, MYO1E, NQO1, SNAP25, SHLD2, YWHAE, B4GALT1, ITFG2, LPGAT1, TUBGCP5,
GPHN, TESC, RAB10, WDR73, SOAT1, TACC2, CLASP1, EZH2, USP8, MYO18A, PAPSS2, TRIO, TANC2, MCCC2, ARHGAP32, FLNA, PPP4R1, CST1, UBE2E2, WDR70, ATXN2, MEF2A, S100A4, GOLPH3, PAN3,
GOLGA4, NRBP1, PTPN12, TPM2, FCGBP, SSR4, ARID2, EFL1, RMND5A, PUM1, NIBAN2, EPC1, RPN2, UBR1, DYM, CHD8, PIK3CB, RPS19, LOC112694756, SLC38A1, SLC12A2, CASP8AP2, CNTNAP3B, BNIP2, STOX2,
ZNF33B, PLEKHA6, TNFRSF10B, SMAD2, TPM4, SETD5, PTPRF, ACTG1, IPO9, UBE2D2, RORA, CANX, SREK1, IPO11, EXOC6, RC3H2, SMC4, MUC5AC, NPC1, AZIN1, FMN2, ARHGAP1, SPPL2A, STAT3, XRRA1,
NEDD4, ANKRD44, UBE2N, RBPMS, SCAPER, CA12, TANC1, REV3L, RAP1B, TGM2, PDE4D, GPATCH2, MYO9A, DHX34, ATXN3, DYNC1H1, PHACTR2, SLC4A7, DRAM1, ZNF407, RPH3AL, NCOA2, HPCAL1, ZSWIM7, THRB,
GLIS3, ACSL3, RNF19A, NVL, TSTD2, RUFY1, HOOK3, TMEM51, SMURF2, TNS4, RPS14, HDLBP, PIBF1, PTPRJ, PRPF3, TNFAIP8, TAF1, WDR44, SNX5, TMEM245, SEC13, RPSA, MYADM, PSMD14, IPO7,
GNAS, NEO1, DOCK5, HECTD1, ARHGEF28, C5, PFKP, RPS7, PDZD8, ATP2A2, PCDHB16, RNF13, SVIL, CRLF3, EVI5, TTC3, OPA3, RPLP0, SEPTIN6, TATDN1, UNK, PACSIN2, PKD1, DHX32, YWHAQ

Set: A549 NINTEDANIB 100NM 24H
